Organism: Homo sapiens
Source: Enrichr library Sciplex Drug Perturbation Signatures 2025
Set type: genes differentially expressed after treatment with a drug or compound
Resource: https://jaspar.elixir.no/

Up-regulated or higher (500):
ARMC9, PTP4A1, DNHD1, KMT2C, GPCPD1, TRIM66, NRG1, NR4A2, PPA1, CYP24A1, DGKD, PLCB1, WDR7, COG5, PWWP2A, FTH1, ANKRD18A, CELF1, GOLM2, FOSB, ZNF461, HEATR5A, PCDHB16, ACYP2, FAM168A,
KIF2A, RALGAPA2, BMPR2, CTSL, TFPI, GNAQ, ENSA, SOS2, CARS1, DCP1A, FHIT, CNNM1, CMTM8, WSB1, OPHN1, ATG10, TPM4, SOS1, GPATCH8, SPRED2, FCGBP, HERPUD2, ABHD3, FMNL2, SH3PXD2A,
UNC13B, MAP2K5, AKT3, EIF4G3, ISG20, STK39, SNRNP200, TRIP11, EIF3K, DZIP1, PPM1D, TNFRSF10B, PRPF3, CDC42, CUL3, PEDS1, TOM1L2, ADAM17, CNTNAP3, RNF145, NTMT1, AGPS, FZD8, WIPI1, RBM39,
RFX3, ZBTB35, DPY19L1, FOXO1, PPP6R2, TNPO3, TC2N, PAIP1, LONP2, ERMP1, ST6GAL2, ATXN1, TNPO1, SYNRG, JUP, RNF217, USP34, FOSL1, MTFMT, DNAAF9, APPBP2, RPL8, PCED1B, RFX7, TMEM63A,
LARP1, NUFIP2, POU2F1, RPS6KA3, MTHFD1L, PRKCSH, R3HDM1, RILPL1, WDFY1, SYNE2, SYTL2, CSGALNACT1, DCAF7, FARP2, NR6A1, SETDB1, AHI1, SLC20A1, EPB41, LAMA5, IDI1, SCFD1, GRAMD1B, MAST4, FAM222B,
NBEAL1, LRPPRC, CLSTN1, ZHX2, CFH, PPP4R3A, B4GALT1, PKD1L2, LINGO2, LRRC28, ESYT2, FAM114A1, WAC, ANKMY1, LPP, CSTPP1, NEK9, VSIG10, EML4, BMPR1B, PDE7A, GORASP2, PLAUR, RBMS2, LRP5,
LPGAT1, GALNT11, MNAT1, R3HDM2, ITPRIPL2, JADE1, POC1B, LIPH, KDM7A, PGM3, SHLD1, IQCJ-SCHIP1, ARHGAP5, UBE2D3, MYO19, PTK2, PUM1, EEF2, DIP2C, BMERB1, XIAP, RRM2B, EEF2K, PARD3, THSD4,
GALM, CNKSR3, ARHGAP10, PARM1, GBE1, ANKRD17, LDAH, CASK, HLCS, NUMB, TSC2, ROBO1, NFX1, USP36, ITSN2, SLC31A1, OPA3, FRMD3, LGALS12, LRRK2, TMOD3, PCMTD1, DUSP5, PECR, D2HGDH,
EVI5, THSD7A, TCP11L2, RAP1B, UNK, PIR, PACS1, PDS5A, NBR1, COPA, NIBAN2, SPAG9, ALCAM, NAPEPLD, SIPA1L3, VASP, SCRN1, MDM2, FAM107B, AKR1B1, FBXW4, RPS11, SH3KBP1, MEF2A, APP,
CUX1, TMPRSS4, RAB31, FBXW7, FOXN2, PAQR5, GABARAPL1, YWHAZ, ZFP36L1, CASP9, CDON, TSG101, PAPPA, MARCHF2, UBR3, SETBP1, IGFBP4, CCZ1B, SLC2A13, CEACAM1, CERT1, KLHDC4, MUC5B, RABGAP1, SLC25A21,
VEZF1, PDXK, BTRC, ATXN3, FBXL17, ARF4, GNE, SOCS6, CLIP4, RAB1A, AK3, SSR2, GCNT2, NCOR1, NEDD4, TFCP2, SYT1, RPS7, TBC1D16, DNM1, PTPRK, S100A6, GLCE, NFAT5, OGDH,
ITGA3, DSTN, AUTS2, KANK1, LLGL2, LATS2, FGA, ZNF33A, TARBP1, CD55, LTBP1, UBR2, TMTC2, PLPP1, AXL, SELENOS, PHLDB2, PPP1R12A, EHBP1, GLG1, PARP4, LMBR1, KLF6, MYOF, PPP1R21,
PTPRJ, PPARG, SREBF2, SLC25A43, ETNK1, KCNK1, NR1D2, NOL10, ARHGAP26, RPL13A, ARL5B, TAOK3, TNS3, METTL15, RASEF, TNFSF15, SEMA3C, KRIT1, STXBP1, KLHL24, HIP1, TMEM41B, SLC22A3, SLC38A1, CP,
FN1, MARK2, KRT7, ELMO1, ERC2, COL4A3, PSEN1, SPTLC2, RUFY2, ZNF33B, RHPN2, APBB2, TBC1D8, CSPP1, PER2, ITGB5, PON2, DIDO1, SKIL, EXT1, EZR, MAPKAP1, NCOA1, BAZ2A, CNTN1,
COL4A4, CLIC4, BMPR1A, NFIA, ETF1, NR4A1, NOSTRIN, ASH1L, ABCC3, SCD, ATP2A2, CLIP2, IQGAP2, NECTIN2, PAIP2, FBXO17, SYNJ2, MRTFA, DYM, PROS1, RALGAPB, LGSN, SUCLG2, CNTNAP3B, MYO1D,
RPL18, SETX, MACROD2, LARGE1, GPRC5A, PSME3IP1, ARHGEF28, NPAS2, STXBP5, OSBPL1A, BCAS3, METTL8, CRTC3, KLHL8, SPG11, SPRED1, MKLN1, USP54, EXOC1, FBXL4, MAP3K5, HMBOX1, TACC1, DENND5B, ATE1,
SLC35G2, ZZZ3, ABCC4, HIF1A, USP53, CACNA1D, ANKIB1, CPEB4, ACOT9, TOGARAM1, DEAF1, ALG13, GOLGA3, PHF14, PAFAH1B2, UTRN, CYSTM1, IL18, MYO9A, PKN1, SPINT2, CEP112, XRN1, BIRC6, MAP3K7CL,
CPLANE1, GCNT3, LRMDA, BHLHE40, GRAMD1A, ECE1, MYO6, ADGRG6, CREBRF, CREB3L2, ATP1B3, RIOK3, SIRT2, YIPF4, RBBP4, DYNC1LI2, SVIL, KLF7, ACACB, FMN1, ITGB1, RPS23, N4BP2L2, ARHGAP18, SRSF4,
TBL1X, EXOC6B, PLD3, MAML3, VPS13C, TTC28, SEL1L3, CCDC142, USP8, DDX27, SERPINE1, PATJ, POF1B, PRKD2, TXNDC11, MBNL2, KCNT2, SLC7A6, MYADM, XRRA1, NVL, ZNF609, SMARCD1, ERRFI1, CLTA,
BRAF, RHOBTB3, EGFR, HM13, RBFOX3, UPF3B, NRIP1, SPIRE1, NAMPT, SYAP1, AGFG1, MAST2, MGLL, MTDH, DUSP4, STYXL1, SLC7A5, PTPN3, FAM177A1, GPC6, TRIM38, TIPARP, FER, CBFA2T2, GLS2

Down-regulated or lower (500):
EIF3A, VIM, KIF11, PRDX5, MTUS1, DSG2, CENPK, TOR1AIP2, WDR26, KSR1, RTN4, ZC3H3, NCAPD2, TMEM51, FTL, PCDH9, WWOX, GLYR1, P4HA3, UBAP2L, RPLP1, VCAN, CLDN2, GABRB3, MYH9,
ATP5F1B, PALS1, HMMR, OLA1, KRT81, BLTP3B, UBC, BUD23, RPS16, RNF4, PTMS, PTGR1, TRPM7, HSP90B1, ZFAND6, TMED10, ATAD5, FADS2, SLC12A2, MELK, PHACTR4, ASAP1, TAF3, FAT1, SETD3,
KYNU, SLC2A1, RPLP2, ELMOD3, EVA1C, PA2G4, PLEKHA5, PRKDC, PRIM2, AP1S3, SBF2, NRDC, MED13L, MRPS34, PLSCR4, SCAI, RPL19, IKBIP, ROCK2, CREB1, PHACTR2, RNGTT, TXNRD1, RPSA, UCK2,
SMIM44, NAP1L4, PACSIN2, EP300, CASP8AP2, MAP2K4, CEP350, UBE2R2, KIF4A, S100A4, MAP3K13, SRGAP2, MPG, PTGES2, LARP4B, RBM47, RPTOR, MUSK, STAU2, AKR1C3, PARN, PBX3, ATP6AP2, MPDU1, EIF5AL1,
MLEC, ATRX, IGF2BP3, PDE4B, PRPF40A, POLK, TYW1, FUT8, ALDH3A1, CAMKMT, FANCC, MCM8, HNRNPA1, CYBA, EXO1, MAPK8IP3, PCSK5, TMEM65, MUC5AC, CDC42BPB, TCF7L2, LMTK2, EEF1D, TSC22D1, RLF,
PKN2, TSLIG1, NAA25, SRBD1, TBC1D22A, CRIM1, VMP1, UBN2, GNPDA1, GRB2, BTBD7, YWHAE, SEC31A, BICC1, NAP1L1, ANXA2, UTP20, EHMT1, SLTM, DNAJC5, NRCAM, ZNF367, MCM10, ARID1B, GAN,
CLIP1, KIF18B, DHX34, IGF2BP1, HJURP, SMG1, OSBPL8, COL5A2, CCDC88A, SIK2, GALNT15, TTC7A, TDRD3, LYN, BRCA1, CHCHD10, CEACAM6, FGD4, MAP4, LRBA, USP15, RBM25, TLN1, SEC23A, PTPRM,
SIK3, EPHA6, EFNA5, SFPQ, POLA1, STAU1, FANCI, SPIDR, NDUFS6, VRK3, CAPZA2, ASPM, NT5DC1, PCLAF, ANXA4, DENND1A, BSG, BRWD3, PIGU, CTSB, SLC6A4, TFDP2, CD81, ELF2, PDZD8,
SMARCA4, EIF5, CDC37, SIL1, SETD5, HAT1, CAPNS1, CYRIB, POTEF, SMC1A, PRR14L, ALDH1A1, ARTN, BRIP1, RAB2A, FANCA, CENPF, NCOA3, KIAA1328, MSI2, BNC2, NPM1, C2CD3, ZRANB3, ANP32A,
DIAPH3, ABCC2, TBCA, EPHX1, PDE10A, FUS, SP3, PEAK1, SLC35F3, PRIM1, SINHCAF, ATP6V0E1, CTPS1, ENO1, BAZ1A, ALDH3B1, MYO10, PPP2R5E, SCAF11, FAF1, NRF1, DOCK10, JMJD1C, LIMS1, HACD3,
AKAP10, NUCKS1, PSMD8, BRCA2, ATAD2, SPECC1, GMEB1, OSGIN2, MAP7, CKAP4, IGF1R, TUBB, EXOC4, PRKCA, RPN2, CST3, LRP1B, SNRPB, UGGT1, NFE2L2, TBL1XR1, CAVIN1, GLIS3, KDM5A, TKT,
USP32, BRD4, ANKRD11, KRT8, MYLK, XRCC2, H2AZ2, EPB41L1, MTHFD1, CEP170, NHP2, VAMP2, NBAS, PSMD3, DEK, LIN52, PNPT1, CBX3, AVL9, TXN2, UBA2, CTBP2, MAP1B, ARID1A, QRICH1,
TOP2A, ACSL3, PARP1, HP1BP3, SMC3, UBR1, WDHD1, HPCAL1, CD44, LDLR, SMYD3, TRIM33, PAFAH1B1, CENPP, AP2A1, PRC1, NUSAP1, TUBA1B, KNTC1, DOCK7, THADA, CNOT10, CEP152, PAPOLA, GANAB,
PRDX1, CDK8, EIF4G1, RBPMS, KMT2E, RAB10, SLC4A2, NF1, RPN1, GCLC, CALM1, ARHGAP11B, MASTL, RAD51B, GAL3ST1, BABAM2, SUFU, SEPTIN9, USP14, POLR2L, CXXC1, ARID4B, TMSB10, GSPT1, XPR1,
ABCC1, HIBADH, HSP90AA1, HADHA, BDP1, PLEC, PRPF40B, TBC1D5, MARCKS, TPR, NEIL3, PUM2, KPNB1, SCAPER, PSMC4, HNRNPH1, CEP290, SGMS1, UTY, UBL4A, MINK1, KDELR1, ZDHHC7, ANK3, WDR62,
KTN1, NCOA2, NAA50, CUL1, FBL, ABTB3, HNRNPA2B1, DUSP16, ASXL1, P4HA1, IMMP2L, CHCHD3, IL6ST, MKI67, GNG12, PKM, POLA2, RPL23, CLPX, COL4A6, EIF4G2, MGST1, SERPINA2, FBXO42, EPS8,
FLNA, TEAD1, IFT81, GPHN, TCF20, PRKAR2A, SEMA4B, ACTN4, TPI1, CENPE, MAP3K2, XPO1, SAE1, CCND1, ZFR, HUWE1, HACD2, NETO2, ERCC6L2, DIS3L2, HSPBP1, KRT18, RAB3GAP2, GALNT10, AGR2,
MED27, SYNCRIP, ARHGAP35, GPX2, SH2D4A, NTS, TASOR2, PDE3A, LOC112694756, SLC3A2, CCT4, VCP, CALM2, UBB, SFMBT2, IPO9, ARHGAP24, HSP90AB1, AGAP1, SHTN1, GOT2, LRIF1, SSR3, PRRC2C, SMC4,
ANXA1, AKR1B10, NRP1, ZMYND8, KIF5B, RPH3AL, ZCCHC8, ARAP1, TRAPPC9, BRI3BP, VTI1A, GAPDH, DCBLD2, AKR1C1, SPTBN1, NR3C1, COL18A1, AZIN2, HNRNPC, COX8A, DYNC1H1, AKR1C2, URI1, ASPH, AKAP13,
MYCBP2, LDHB, ECT2, PVR, CORO1C, CNOT2, PPP1R9A, SARAF, PFN1, RABEP1, QSER1, PLD5, GMPS, NOTCH3, NQO1, POT1, INPP4B, KIF13A, CALR, COXFA4, NOP58, ARL6IP6, GALNT1, HELLS, SMAD3

Gene list: A549 ROXADUSTAT 10NM 72H
